Organism: Homo sapiens
Source: Enrichr library LINCS L1000 Chem Pert
Set type: genes differentially expressed after treatment with a drug or compound
Resource: https://clue.io/

Up-regulated or higher (73):
- ABAT (4-aminobutyrate aminotransferase)
- ABHD2 (abhydrolase domain containing 2, acylglycerol lipase)
- ACOT9 (acyl-CoA thioesterase 9)
- ADAMTS8 (ADAM metallopeptidase with thrombospondin type 1 motif 8)
- ADRA1A (adrenoceptor alpha 1A)
- AP1S1 (adaptor related protein complex 1 subunit sigma 1)
- APOOL (apolipoprotein O like)
- APRT (adenine phosphoribosyltransferase)
- AQP1 (aquaporin 1 (Colton blood group))
- ARIH1 (ariadne RBR E3 ubiquitin protein ligase 1)
- ARMCX6 (armadillo repeat containing X-linked 6)
- ASB4 (ankyrin repeat and SOCS box containing 4)
- ATP2B2 (ATPase plasma membrane Ca2+ transporting 2)
- ATXN7L1 (ataxin 7 like 1)
- BAIAP2 (BAR/IMD domain containing adaptor protein 2)
- BAZ2A (bromodomain adjacent to zinc finger domain 2A)
- BCKDK (branched chain keto acid dehydrogenase kinase)
- BCL10 (BCL10 immune signaling adaptor)
- BLK (BLK proto-oncogene, Src family tyrosine kinase)
- CAPG (capping actin protein, gelsolin like)
- CD3E (CD3 epsilon subunit of T-cell receptor complex)
- CDC14A (cell division cycle 14A)
- CENPS (centromere protein S)
- CPOX (coproporphyrinogen oxidase)
- CXCL9 (C-X-C motif chemokine ligand 9)
- DCAF11 (DDB1 and CUL4 associated factor 11)
- DCAF8 (DDB1 and CUL4 associated factor 8)
- DPY19L2P2 (DPY19L2 pseudogene 2)
- DPYD (dihydropyrimidine dehydrogenase)
- DSCR4 (Down syndrome critical region 4)
- ENDOU (endonuclease, poly(U) specific)
- EPHX2 (epoxide hydrolase 2)
- FGA (fibrinogen alpha chain)
- FKBP1A (FKBP prolyl isomerase 1A)
- FN1 (fibronectin 1)
- GAPVD1 (GTPase activating protein and VPS9 domains 1)
- GEMIN4 (gem nuclear organelle associated protein 4)
- GNPDA1 (glucosamine-6-phosphate deaminase 1)
- HTR3A (5-hydroxytryptamine receptor 3A)
- INO80B (INO80 complex subunit B)
- IPO7 (importin 7)
- ITCH (itchy E3 ubiquitin protein ligase)
- ITGA2B (integrin subunit alpha 2b)
- KCND3 (potassium voltage-gated channel subfamily D member 3)
- KLHL22 (kelch like family member 22)
- L1CAM (L1 cell adhesion molecule)
- LAMB4 (laminin subunit beta 4)
- MCM3 (minichromosome maintenance complex component 3)
- NRG1 (neuregulin 1)
- NRP1 (neuropilin 1)
- OPRM1 (opioid receptor mu 1)
- OXA1L (OXA1L mitochondrial inner membrane insertase)
- PCLAF (PCNA clamp associated factor)
- PGGT1B (protein geranylgeranyltransferase type I subunit beta)
- PKLR (pyruvate kinase L/R)
- PLXNA1 (plexin A1)
- PMM2 (phosphomannomutase 2)
- QTGAL (queuosine-tRNA galactosyltransferase)
- RBMS1 (RNA binding motif single stranded interacting protein 1)
- RFX1 (regulatory factor X1)
- RPL18 (ribosomal protein L18)
- SGCB (sarcoglycan beta)
- SIKE1 (suppressor of IKBKE 1)
- SIRT3 (sirtuin 3)
- SLC22A1 (solute carrier family 22 member 1)
- SLC26A1 (solute carrier family 26 member 1)
- SLC3A2 (solute carrier family 3 member 2)
- SSTR3 (somatostatin receptor 3)
- STAMBP (STAM binding protein)
- SUPV3L1 (Suv3 like RNA helicase)
- TMT1A (thiol methyltransferase 1A)
- UTP14A (UTP14A small subunit processome component)
- ZC3H7B (zinc finger CCCH-type containing 7B)

Down-regulated or lower (35):
- GBE1 (1,4-alpha-glucan branching enzyme 1)
- HLF (HLF transcription factor, PAR bZIP family member)
- CUL5 (cullin 5)
- APOBEC3A (apolipoprotein B mRNA editing enzyme catalytic subunit 3A)
- MAP2K5 (mitogen-activated protein kinase kinase 5)
- ALDH6A1 (aldehyde dehydrogenase 6 family member A1)
- AGRN (agrin)
- ANGEL2 (angel homolog 2)
- ELOC (elongin C)
- NOX4 (NADPH oxidase 4)
- AOX1 (aldehyde oxidase 1)
- NARS1 (asparaginyl-tRNA synthetase 1)
- P4HA2 (prolyl 4-hydroxylase subunit alpha 2)
- CEBPD (CCAAT enhancer binding protein delta)
- APAF1 (apoptotic peptidase activating factor 1)
- CCL19 (C-C motif chemokine ligand 19)
- FOXO3 (forkhead box O3)
- CD84 (CD84 molecule)
- ALDOA (aldolase, fructose-bisphosphate A)
- CALU (calumenin)
- NRSN2 (neurensin 2)
- ALDH9A1 (aldehyde dehydrogenase 9 family member A1)
- TNFAIP8 (TNF alpha induced protein 8)
- GMNN (geminin DNA replication inhibitor)
- ATP6V0E1 (ATPase H+ transporting V0 subunit e1)
- ATN1 (atrophin 1)
- CLEC1B (C-type lectin domain family 1 member B)
- ODR4 (odr-4 GPCR localization factor homolog)
- ARHGEF3 (Rho guanine nucleotide exchange factor 3)
- CYP51A1 (cytochrome P450 family 51 subfamily A member 1)
- XK (X-linked Kx blood group antigen, Kell and VPS13A binding protein)
- CHIC2 (cysteine rich hydrophobic domain 2)
- MOG (myelin oligodendrocyte glycoprotein)
- ARHGEF6 (Rac/Cdc42 guanine nucleotide exchange factor 6)
- CCND2 (cyclin D2)

Gene list: CPC018 NPC 24H-ag-490-10.0
